Gene set: Belumosudil_HepG2/C3A
Species: Homo sapiens
Database: Harmonizome dataset Tahoe Therapeutics Tahoe 100M Perturbation Atlas
Description: Belumosudil perturbation in HepG2/C3A cell line (Tahoe Therapeutics)
Set type: drug perturbation
Association: gene-drug perturbation associations by differential expression of gene following drug perturbation
Measurement: gene expression by RNA-seq

Increased expression (100):
- HSP90AB1 (heat shock protein 90 alpha family class B member 1)
- APOB (apolipoprotein B)
- HSP90B1 (heat shock protein 90 beta family member 1)
- TF (transferrin)
- IGFBP1 (insulin like growth factor binding protein 1)
- TNFAIP3 (TNF alpha induced protein 3)
- EEF2 (eukaryotic translation elongation factor 2)
- SPTBN1 (spectrin beta, non-erythrocytic 1)
- MAP4K4 (mitogen-activated protein kinase kinase kinase kinase 4)
- APLP2 (amyloid beta precursor like protein 2)
- AKAP12 (A-kinase anchoring protein 12)
- HSP90AA1 (heat shock protein 90 alpha family class A member 1)
- DCBLD2 (discoidin, CUB and LCCL domain containing 2)
- MYH9 (myosin heavy chain 9)
- DSPP (dentin sialophosphoprotein)
- HNRNPA1 (heterogeneous nuclear ribonucleoprotein A1)
- FN1 (fibronectin 1)
- HNRNPU (heterogeneous nuclear ribonucleoprotein U)
- ERRFI1 (ERBB receptor feedback inhibitor 1)
- CCL20 (C-C motif chemokine ligand 20)
- HSPD1 (heat shock protein family D (Hsp60) member 1)
- SVIL (supervillin)
- EEF1A1 (eukaryotic translation elongation factor 1 alpha 1)
- NPM1 (nucleophosmin 1)
- GPAM (glycerol-3-phosphate acyltransferase, mitochondrial)
- VEGFA (vascular endothelial growth factor A)
- CANX (calnexin)
- RPL3 (ribosomal protein L3)
- PTPN12 (protein tyrosine phosphatase non-receptor type 12)
- EIF3A (eukaryotic translation initiation factor 3 subunit A)
- NKD1 (NKD inhibitor of Wnt signaling pathway 1)
- FBF1 (Fas binding factor 1)
- GRB10 (growth factor receptor bound protein 10)
- PTMA (prothymosin alpha)
- RPL7 (ribosomal protein L7)
- SNTB1 (syntrophin beta 1)
- PDIA6 (protein disulfide isomerase family A member 6)
- ERO1A (endoplasmic reticulum oxidoreductase 1 alpha)
- HSPA5 (heat shock protein family A (Hsp70) member 5)
- ZEB1 (zinc finger E-box binding homeobox 1)
- ABTB3 (ankyrin repeat and BTB domain containing 3)
- ITGA2 (integrin subunit alpha 2)
- FAT1 (FAT atypical cadherin 1)
- MACF1 (microtubule actin crosslinking factor 1)
- DHRS2 (dehydrogenase/reductase 2)
- CCNY (cyclin Y)
- RPS12 (ribosomal protein S12)
- DDIT4 (DNA damage inducible transcript 4)
- CPE (carboxypeptidase E)
- NRIP1 (nuclear receptor interacting protein 1)
- EIF4B (eukaryotic translation initiation factor 4B)
- ZFAND3 (zinc finger AN1-type containing 3)
- XRN2 (5'-3' exoribonuclease 2)
- ACSL3 (acyl-CoA synthetase long chain family member 3)
- CFB (complement factor B)
- WDR43 (WD repeat domain 43)
- ITGB1 (integrin subunit beta 1)
- ACTR3 (actin related protein 3)
- HIVEP2 (HIVEP zinc finger 2)
- LCOR (ligand dependent nuclear receptor corepressor)
- YAP1 (Yes1 associated transcriptional regulator)
- BCL2L1 (BCL2 like 1)
- AHSG (alpha 2-HS glycoprotein)
- NCKAP1 (NCK associated protein 1)
- DNAJC5 (DnaJ heat shock protein family (Hsp40) member C5)
- PRRC2C (proline rich coiled-coil 2C)
- JAK1 (Janus kinase 1)
- PTK2 (protein tyrosine kinase 2)
- HSPA8 (heat shock protein family A (Hsp70) member 8)
- PPP1R15A (protein phosphatase 1 regulatory subunit 15A)
- PLEC (plectin)
- DOCK4 (dedicator of cytokinesis 4)
- MDM2 (MDM2 proto-oncogene)
- CAMTA1 (calmodulin binding transcription activator 1)
- ANKRD1 (ankyrin repeat domain 1)
- TGFBR2 (transforming growth factor beta receptor 2)
- RBM39 (RNA binding motif protein 39)
- PLIN2 (perilipin 2)
- ACSL5 (acyl-CoA synthetase long chain family member 5)
- AFDN (afadin, adherens junction formation factor)
- AGAP1 (ArfGAP with GTPase domain, ankyrin repeat and PH domain 1)
- ANXA5 (annexin A5)
- ANKRD11 (ankyrin repeat domain 11)
- TNS1 (tensin 1)
- XPO1 (exportin 1)
- YWHAE (tyrosine 3-monooxygenase/tryptophan 5-monooxygenase activation protein epsilon)
- MLLT10 (MLLT10 histone lysine methyltransferase DOT1L cofactor)
- PCBP2 (poly(rC) binding protein 2)
- PAPOLA (poly(A) polymerase alpha)
- DIAPH1 (diaphanous related formin 1)
- NFKB1 (nuclear factor kappa B subunit 1)
- BCLAF1 (BCL2 associated transcription factor 1)
- SREK1 (splicing regulatory glutamic acid and lysine rich protein 1)
- DIP2B (DIP2 acetate--CoA ligase B (putative))
- NAP1L1 (nucleosome assembly protein 1 like 1)
- HSPA9 (heat shock protein family A (Hsp70) member 9)
- IFNGR1 (interferon gamma receptor 1)
- MYO1B (myosin IB)
- MRTFA (myocardin related transcription factor A)
- SPAG9 (sperm associated antigen 9)

Decreased expression (100):
- GAPDH (glyceraldehyde-3-phosphate dehydrogenase)
- GPC6 (glypican 6)
- SLC38A2 (solute carrier family 38 member 2)
- SERPINE1 (serpin family E member 1)
- SERPINA3 (serpin family A member 3)
- SERPINA1 (serpin family A member 1)
- RUNX1 (RUNX family transcription factor 1)
- ACSL4 (acyl-CoA synthetase long chain family member 4)
- H1-0 (H1.0 linker histone)
- NPAS2 (neuronal PAS domain protein 2)
- RALGAPA2 (Ral GTPase activating protein catalytic subunit alpha 2)
- EXT1 (exostosin glycosyltransferase 1)
- FTL (ferritin light chain)
- IGF2 (insulin like growth factor 2)
- ELL2 (elongation factor for RNA polymerase II 2)
- PTCHD4 (patched domain containing 4)
- INTS6 (integrator complex subunit 6)
- ARIH1 (ariadne RBR E3 ubiquitin protein ligase 1)
- MAN1A1 (mannosidase alpha class 1A member 1)
- PTPRK (protein tyrosine phosphatase receptor type K)
- MAML2 (mastermind like transcriptional coactivator 2)
- STAU1 (staufen double-stranded RNA binding protein 1)
- RABGEF1 (RAB guanine nucleotide exchange factor 1)
- SESTD1 (SEC14 and spectrin domain containing 1)
- EPAS1 (endothelial PAS domain protein 1)
- ROBO1 (roundabout guidance receptor 1)
- CP (ceruloplasmin)
- APOA2 (apolipoprotein A2)
- MBNL2 (muscleblind like splicing regulator 2)
- PTTG1IP (PTTG1 interacting protein)
- RPS24 (ribosomal protein S24)
- P4HA1 (prolyl 4-hydroxylase subunit alpha 1)
- GMDS (GDP-mannose 4,6-dehydratase)
- LOC112694756 (uncharaterized LOC112694756)
- ZMYND8 (zinc finger MYND-type containing 8)
- DST (dystonin)
- UBE2D2 (ubiquitin conjugating enzyme E2 D2)
- KDM4B (lysine demethylase 4B)
- STK17A (serine/threonine kinase 17a)
- OSMR (oncostatin M receptor)
- GBE1 (1,4-alpha-glucan branching enzyme 1)
- ZBTB20 (zinc finger and BTB domain containing 20)
- VPS54 (VPS54 subunit of GARP complex)
- TFPI (tissue factor pathway inhibitor)
- NCOA7 (nuclear receptor coactivator 7)
- CD55 (CD55 molecule (Cromer blood group))
- TM4SF1 (transmembrane 4 L six family member 1)
- RPS16 (ribosomal protein S16)
- SBF2 (SET binding factor 2)
- ITPR2 (inositol 1,4,5-trisphosphate receptor type 2)
- RPS19 (ribosomal protein S19)
- SAMD4A (sterile alpha motif domain containing 4A)
- RPL32 (ribosomal protein L32)
- LRRTM4 (leucine rich repeat transmembrane neuronal 4)
- GPC3 (glypican 3)
- TNFSF14 (TNF superfamily member 14)
- IL1RAP (interleukin 1 receptor accessory protein)
- EGR1 (early growth response 1)
- RPL37 (ribosomal protein L37)
- SLC41A2 (solute carrier family 41 member 2)
- GDF15 (growth differentiation factor 15)
- GLIS3 (GLIS family zinc finger 3)
- TXNIP (thioredoxin interacting protein)
- PNRC1 (proline rich nuclear receptor coactivator 1)
- RPL12 (ribosomal protein L12)
- WDR45B (WD repeat domain 45B)
- CHST15 (carbohydrate sulfotransferase 15)
- NF1 (neurofibromin 1)
- TPT1 (tumor protein, translationally-controlled 1)
- FARP1 (FERM, ARH/RhoGEF and pleckstrin domain protein 1)
- ATXN1 (ataxin 1)
- RPS27A (ribosomal protein S27a)
- MBNL1 (muscleblind like splicing regulator 1)
- NPR2 (natriuretic peptide receptor 2)
- RPLP1 (ribosomal protein lateral stalk subunit P1)
- IER3 (immediate early response 3)
- RPLP2 (ribosomal protein lateral stalk subunit P2)
- ATF7IP2 (activating transcription factor 7 interacting protein 2)
- IRF2BP2 (interferon regulatory factor 2 binding protein 2)
- RPL28 (ribosomal protein L28)
- PHF21A (PHD finger protein 21A)
- NABP1 (nucleic acid binding protein 1)
- PPP2R5E (protein phosphatase 2 regulatory subunit B'epsilon)
- PDLIM5 (PDZ and LIM domain 5)
- RPS29 (ribosomal protein S29)
- TIMP2 (TIMP metallopeptidase inhibitor 2)
- ARL6IP1 (ARL6 interacting reticulophagy regulator 1)
- FILIP1L (filamin A interacting protein 1 like)
- RPS15 (ribosomal protein S15)
- ST6GAL1 (ST6 beta-galactoside alpha-2,6-sialyltransferase 1)
- PIK3C2A (phosphatidylinositol-4-phosphate 3-kinase catalytic subunit type 2 alpha)
- NIPBL (NIPBL cohesin loading factor)
- MTUS1 (microtubule associated scaffold protein 1)
- GNAQ (G protein subunit alpha q)
- TIAM2 (TIAM Rac1 associated GEF 2)
- ATP11A (ATPase phospholipid transporting 11A)
- TMEM123 (transmembrane protein 123)
- RPL35A (ribosomal protein L35a)
- ATP1B1 (ATPase Na+/K+ transporting subunit beta 1)
- NSD3 (nuclear receptor binding SET domain protein 3)
